# CPC016 HT29 6H-ntncb hydrochloride-10.0

Organism: Homo sapiens
Source: Enrichr library LINCS L1000 Chem Pert
Set type: genes differentially expressed after treatment with a drug or compound
Resource: https://clue.io/

Up-regulated or higher (25):
ABL1, ADH5, AGL, AK2, AKR1A1, ASMT, ATRX, C5, CA12, CCL18, DICER1, DLGAP1, EP400, FAM184A, HEATR1, HSPH1, MAP3K7, MELK, NAXD, NOTCH1, RPL39L, SLC25A16, STX1A, TIPARP, ZNF586

Down-regulated or lower (4):
CPA1, LOX, SPICE1, PLCB3
